Organism: Homo sapiens
Source: Harmonizome dataset Tahoe Therapeutics Tahoe 100M Perturbation Atlas
Set type: drug perturbation
Association: gene-drug perturbation associations by differential expression of gene following drug perturbation
Measurement: gene expression by RNA-seq

Increased expression (100):
PTMA, PEG10, ENO1, NDRG1, CALCA, GRB10, HSP90AB1, ZNF292, PLOD2, HNRNPA2B1, RPS3, PABPC1, CHGB, NALF1, RPL26, CAMK1D, JAM3, HMGB3, P4HB, VEGFA, DTNA, CADM1, CACNA1D, IGFBP2, IGFBP5,
CHD7, HSP90B1, FAM13A, ROBO1, FKBP9, CCNY, TPM3, CA8, CACNA1A, SINHCAF, PDIA6, DNAJC5, TPD52, WDR45B, HNRNPA1, RORA, RPL23, HNRNPU, MT2A, RPL8, JAZF1, FAM162A, EEF1G, PGK1, RPL37A,
ADARB2, PITPNM2, NCAM1, P4HA1, MYH9, EGLN3, RPS8, GSE1, SET, NAP1L1, ATP8B1, IQSEC1, HSP90AA1, NT5C3A, SMC1A, CALR, RPS12, MSI2, REV3L, RPS27A, RPS27, BHLHE40, RPL5, RPS21, RTN4,
FOXC1, ERO1A, RBPJ, GBE1, FTH1, DENND1A, EEF2, RPL37, PFN1, PFKFB4, NUP58, YBX1, SCG2, POLR2A, ZNF395, KCND2, AFF1, DYRK1A, MED13L, SF3B2, NAMPT, NEDD4L, EYA2, NFIA, YWHAE

Decreased expression (100):
PDE10A, TENM1, NR3C1, SNAP25, RIMS2, PDE4D, PTCHD4, MYCBP2, TENT5A, FNDC3A, SLC7A2, STAT1, MDGA2, SIK2, NBEA, STXBP5, GDAP1, CNTNAP2, PCSK1, DOCK5, SETX, SNTG1, AHR, STXBP5L, TXNRD1,
SMOC1, FGF14, PLCB1, EIF2AK2, CDH12, ASPH, SCFD2, MCL1, NOVA1, ZNF804A, TUSC3, LINGO2, PHF14, ANKHD1, PBX3, CLTC, FBXL17, ZC3H12B, STC1, ADARB1, LRRTM4, PDK4, CDK13, FTL, LOC112694756,
EXT1, AP1S3, EFNA5, THSD7A, ERBIN, SGIP1, EIF4G3, SLC38A2, VPS45, GRIK1, YWHAZ, PARP14, POU6F2, TAS2R14, PLSCR1, RALGAPA1, SP100, PITPNC1, ANKS1B, CENPF, PNRC1, PAFAH1B1, LRPPRC, GPATCH2, STAU2,
PPP2R5C, CCT4, IARS1, RSRC1, TTC19, SMC5, CALM2, AURKA, PPARGC1A, AGBL4, CRK, RABGAP1, HIVEP2, ATP5F1B, PCLO, GPATCH2L, BPTF, LCOR, HECTD4, FAF1, GNL3L, GPC5, ACBD6, ARMH4, RABGAP1L

Gene list: Almonertinib (mesylate)_SHP-77
Almonertinib (mesylate) perturbation in SHP-77 cell line (Tahoe Therapeutics)
